Organism: Mus musculus
Source: Enrichr library RNAseq Automatic GEO Signatures Mouse
Set type: genes differentially expressed between conditions of a GEO RNA-seq study

Up-regulated or higher (250):
Abtb2, Acp3, Adcy5, Adgrb1, Aif1l, Ak1, Alb, Ano3, Anxa8, Arhgap44, Arhgef37, Atp2b4, Atp8b3, Atp8b4, Avpr1a, Azin2, Bmper, Bmyc, Bst2, C1ql3, C1qtnf3, Cacna1c, Cacna1g, Camk2n2, Camp,
Casp1, Casq2, Ccdc149, Ccdc9b, Ccl11, Ccl2, Ccl7, Ccl8, Ccn5, Ccng1, Cdh2, Cds1, Cfap184, Cfh, Chi3l1, Chl1, Chrm4, Chst1, Clca3a1, Cmtm4, Cntn2, Col4a2, Colec10, Cpeb2, Cplx2,
Csgalnact1, Cst3, Ctsd, Ctxn1, Ctxnd1, Cxcl5, Cyp1b1, Dio2, Disp2, Dkk3, Dnah10, Eef1a2, Efna3, Elfn1, Enc1, Eng, Epas1, Extl3, Fas, Fbxl16, Fbxo32, Fgf7, Galr2, Garem2, Gdf11,
GM10715, GM10717, GM10718, GM10719, GM10721, GM10722, GM10800, GM10801, GM11168, GM17535, Gm19684, GM21738, Gpc1, Gprin1, Grb14, Gria4, Gtse1, Gvin1, Gvin2, H1f3, H1f4, H2-T10, H2-T22, H2-T25, H2-T27,
H2ac4, H2ac6, H2bc11, H2bc23, H2bc24, H2bc3, H2bc4, H2bc6, H3c2, H3c4, H3c7, H4c1, H4c18, H4c8, H4c9, Hcn2, Hhipl1, Hoxc5, Hp, Icam1, Ifi44, Igf2, Igsf9b, Il13ra2, Il1rn,
Il6, Ina, Inhbb, Inka2, Inpp5d, Itga9, Itpr1, Kalrn, Kcnj2, Kif26b, Kif5a, Kng1, Krt5, Lcn2, Lgals3bp, LHFP, Lrg1, Lrrc15, Lxn, Mark1, Matn4, Mdga1, Mgat5, Miga1, Mmp16,
Mmp3, Mmp8, Mtus2, Myh11, Mylk, Nat8l, Nav1, Nek6, Nherf1, Nhs, Nmnat2, Npcd, Nrp1, Nrp2, Ntng2, Osmr, Pak3, Pam, Parm1, Pcdh1, Pcdhga10, Pcolce2, Peg3, Perm1, Phlda3,
Pip4k2a, Pla2g15, Plcg2, Plekhf1, Plxna4, Ppfia3, Ppm1e, Ppp1r10, Prl2c2, Prl2c3, Prl2c5, Psd4, Ptch2, Ptger4, Pth1r, Ptk7, Ptpn1, Ptprn, Rap1gap, Rasa3, Rasgrp1, Rasl10b, Rxfp3, Saa3, Scube1,
Scube3, Sema5b, Sema6a, Serpina3e-ps, Serpina3g, Serpina3h, Serpina3i, Serpinb9b, Slc12a7, Slc13a5, Slc16a2, Slc2a13, Slc6a17, Slfn2, Slit3, Snap91, Sncg, Sod2, Sod3, Sorl1, Spsb1, Sulf1, Susd1, Syt12, Sytl2,
Tbc1d9, Tchh, Tgtp1, Tiam1, Tll2, Tnfrsf11b, Tpbgl, Trdc, Trim30a, Trim7, Trp53i11, Tsc22d1, Ttn, Tulp4, Ube2l6, Vcam1, Vcan, Vnn1, Vstm2a, Vwa5b2, Wnt4, Zbp1, Zbtb32, Zbtb38, Zfpm1

Down-regulated or lower (250):
1810010H24Rik, Acot2, Agtr2, Aldh1l2, Angptl6, Ankrd46, Anxa4, Aoc3, Arf5, Arhgap18, Arhgap33, Arhgap6, Arl4c, Atp2a1, Atp5mc2, Atp8b1, Bmp8a, Ca6, Cadm2, Calml4, Cd34, Cdsn, Chst13, Clec3b, Col14a1,
Col15a1, Col18a1, Col5a3, Col6a1, Col6a2, Csrp2, Cyp27a1, Cyp2d22, Dcn, Dnajb9, Dock11, Dscam, Dusp23, Dut, Edem1, Eef1b2, Eef2, Eif3e, Eif3f, Eif3h, Eif4b, Eln, Emilin2, Ern1, Erp44,
Fdx1, Fgf21, Fip1l1, Fkbp2, Flt3l, Fndc1, Fundc2, Fut1, Fxyd1, Gas7, Gbp11, Gbp8, Gchfr, Gm10076, Gm10163, Gm10182, Gm10263, Gm10275, Gm10709, GM11518, Gm13841, Gm14633, Gm15427, Gm15500, Gm4332,
Gm4987, Gm5148, Gm6594, Gm7536, Gm8210, Gm8730, Gm9385, Gm9625, Gm9794, Gm9843, Gng2, Gpt2, Gramd1b, Gramd4, Greb1, Guf1, Has2, Herpud1, Hmgn2, Hsd17b1, Hspa5, Hspg2, Idh2, Igfbp4, Igfbp6,
Isoc1, Itih2, Itm2a, Kcna4, Kcp, Kctd12b, Kdr, Klf15, Krtcap2, Lama2, Lcorl, Lpar4, Lsm14a, Mb21d2, Mbd2, Mcu, Mettl1, Mettl9, Mtm1, Nfxl1, Ngfr, Nova1, Nphs1, Nr2c1, Nrip2,
Ostn, Oxct1, P2rx3, Paics, Pck2, Pheta2, Plagl1, Plekhh3, Plod2, Plscr4, Plxna3, Poc1b, Prex2, Prkd2, Prkd3, Prrg1, Pxk, Pycr1, Qpct, Raly, Ramp2, Ramp3, Rcor2, Rev3l, Rnf19a,
RP23-179K7.3, Rpl10, Rpl10-ps3, Rpl10a, Rpl12, Rpl13, Rpl17, Rpl17-ps9, Rpl18a, Rpl23, Rpl23a, Rpl26, Rpl27a, Rpl28-ps1, Rpl3, Rpl3-ps1, Rpl30-ps9, Rpl32, Rpl34, Rpl34-ps1, Rpl36, Rpl36a-ps2, Rpl36a, Rpl39, Rpl39-ps1,
Rpl4, Rpl5-ps1, Rpl7, Rpl9, Rplp0, Rplp1, Rps11, Rps12-ps10, Rps12-ps3, Rps13, Rps14, Rps15, Rps15a, Rps15a-ps6, Rps16-ps2, Rps18, Rps18-ps6, Rps20, Rps23, Rps23-ps1, Rps24, Rps27, Rps27rt, Rps28, Rps3a1,
Rps4x, Rps5, Rps6, Rps7-ps3, Rps8, Rps9, Rpsa, Rpsa-ps10, Rxfp1, Rybp, Sec14l1, Sema3a, Sh2d6, Slc27a6, Soat2, Sox5, Spcs2, Spmip5, Spock3, Spon1, Srpx, Ssc5d, Sspo, Suclg2, Susd2,
Sybu, Tacc1, Tbc1d31, Tenm4, Tfap4, Tgfbr3l, Thsd4, Tmem266, Tmpo, Tpt1-ps3, Trib3, Tsc22d3, Twist1, Txnip, Uba52rt, Unk, Xbp1, Xpnpep2, Zc3hav1, Zcchc12, Zfp385b, Zfp423, Zfp580, Zfp804a, Zxdc

Gene list: Non-Senescent Senescent Skin Fibroblast GSE78128 1
Study: GSE78128
